Wildtype Nrf2 Advanced Tumors GSE99338 1
Mus musculus, Enrichr library RNAseq Automatic GEO Signatures Mouse

Study: GSE99338
Set type: genes differentially expressed between conditions of a GEO RNA-seq study

Up-regulated or higher (249):
Abca17, Ablim3, Acap1, Acod1, Acot1, Acsbg1, Actc1, Adam8, Adrb1, Akap5, Akt3, Alas2, Angptl4, Ankrd33b, Apobec1, Arg1, Asgr2, Asprv1, Atf5, Atp1a2, Atp5me, Azin2, B2m, Bbln, BC028528,
Bcl2l15, Birc3, Bmp6, Btnl7-ps, C130074G19Rik, C1s1, Ccl17, Ccl22, Ccl4, Ccl9, Ccr1, Ccr2, Ccr7, Ccrl2, Cd19, Cd37, Cd52, Cd83, Cdkn1a, Cdkn2c, Cfb, Cftr, Ch25h, Cldn1, Clec4e,
Col6a1, Cox6c, Cox7a2, Cryab, Csf1, Csf3r, Ctla2a, Ctsk, Cxcl1, Cxcl12, Cxcl16, Cxcl17, Cygb, Cyp4b1, Cyp4f18, Dbi, Dcn, Dcstamp, Ddit4, Des, Dpt, Efs, Egfl7, Emp3, Erdr1x,
Erg, Evi2a, Exoc3l, Fam177a, Fam177a2, Fbln1, Fcmr, Fgl2, Fmo1, Foxp3, G0s2, Gad1-ps, Gas1, Gas7, Gimap3, Glipr2, Glycam1, Gm10177, Gm14288, Gm14569, Gm28438, Gm28661, Gm29216, Gm29609, Gm4294,
Gng8, Gpm6a, Gpnmb, Gpx3, Grap, Gvin-ps4, Gzma, H2-K1, H2-Ob, H2-Q6, H2-Q7, H2bc4, Hba-a1, Hba-a2, Hbb-bs, Hbb-bt, Hilpda, Hoxa3, Id4, Ier3, Ifi27l2a, Igf2, Igfbp5, Igfbp6, Ighg3,
Ighm, Ighv11-2, Igkv1-117, Igkv10-94, Igkv17-121, Igkv8-24, Iglc2, Il1b, Il1r2, Il1rn, Il2rg, Il7r, Insyn1, Irx2, Itgb7, Kank3, Kank4, Kcnn4, Klf11, Klf14, Klk1b11, Lipe, Loxl1, Lpar6, Lsp1,
Ltb, Mapt, Mesp1, Mfap5, Mmp12, Mme, Mmp23, Mmp25, Mmp9, Mreg, Mrgpra2b, Ms4a1, Ms4a6d, mt-Atp8, mt-Nd2, mt-Nd4, mt-Nd4l, mt-Nd6, Myadml2, Ncf4, Nectin1, Neurl3, Nfkbiz, Ear2, Nrxn2, Nupr1,
P2rx5, P2ry10, Palld, Pax5, Pgrmc1, Plac8, Plac9, Plin2, Rbp7, Pou2af1, Ppp1r14a, Prickle1, Prm1, Prmt8, Psmb9, Psrc1, Pstpip1, Ptafr, Ptgir, Ptgis, Ptprcap, Qpct, Rarres2, Rasa4, Rbp1,
Rflnb, Rftn1, Rgs18, Rps27l, Rsad2, Rspo1, S100a10, S100a4, S100a8, S100a9, S100g, S1pr4, Saa3, Sec61b, Sell, Septin4, Siglecg, Slc7a10, Lat2, Slfn1, Slfn2, Slfn4, Spsb1, Srgn, Srp54a,
Srp54b, Sytl4, Tbc1d10c, Tbx2, Tbx3, Thy1, Tmcc2, Tmeff1, Tmem100, Tnfaip3, Tox2, Traf3ip3, Trbc1, Trbc2, Trim47, Tspan17, Unc45b, Uqcrb, Ushbp1, Vcam1, Wfdc1, Wfdc17, Wnt2

Down-regulated or lower (250):
Abcc3, Abl2, Acox2, Acsl3, Adnp, Adora1, Aebp1, Aff4, Afp, Ahctf1, AIM1, Akap13, Akr1b8, Akr1c19, Alb, Aldh6a1, Alms1, Ank3, Ankrd11, Ankrd23, Aox1, Arfgef2, Arfgef3, Arid1a, Arid5b,
Asxl2, Atp8b1, Atxn1, B4galt6, BC021767, Bcorl1, Birc6, Bst1, Camk2d, Camsap2, Cand2, Cd177, Cdca7, Cdh16, Chd4, Chd6, Chml, Clcn5, Cltrn, Cnot12, Cplane1, Crebbp, Ctnnd2, Ctps1, Cux1,
Cyp2j6, Dcaf1, Dennd5b, Dnajc10, Dock5, Dock7, Dsg2, Dsp, Dusp9, Dync1h1, Dync2h1, Echdc3, Efnb2, Ehmt1, Elapor2, Enc1, Ep300, Epha2, Ephb2, Ercc6, Ermp1, Evpl, Fastkd5, Fat1, Fem1b,
Fgd6, Fgfr4, Fgl1, Filip1, Fmn1, Fndc3a, Fras1, Frem2, Fry, G6pdx, Gdnf, Gm38392, Gm4353, Gpc3, Gpc6, Gpx2, Greb1, Gsta1, Gsta3, Gstm1, Gstm2, Gsto1, H60b, Habp2, Hbegf,
Hcfc1, Hectd4, Hecw1, Herc3, Hipk2, Huwe1, Id1, Igf1r, Igkv12-41, Igkv8-28, Igkv9-120, Il17rd, Itga3, Itpr3, Jag1, Kcnk5, Kdm5b, Kif23, Klhdc7a, Kmt2a, Kmt2c, Kmt2d, Kpna2rt, Krt87, Lamc1,
Lpl, Lpp, Lrrc8c, Lrrk1, Magi1, Map3k4, Marco, Mboat1, Mdn1, Mier3, Mitf, Muc5ac, Muc5b, Mycbp2, Myo18a, Myo3b, Myof, Nat8f4, Nckap5, Nfe2l2, Nol4l, Notch1, Notch2, Numa1, Panx2,
Paqr5, Patj, Pcnt, Per1, Pgap1, Ggt1, Phc3, Phip, Pir, Pkhd1, Plec, Plekha6, Pls1, Plxna2, Plxna4, Pofut1, Pogz, Pparg, Pprc1, Prdm16, Prpf8, Prrc2c, Prss16, Prxl2a, Ptpn3,
Ptprn2, Pwp1, Rab3b, Rasd2, Rasgef1b, Rhpn2, Rictor, Rnf217, Rock2, Sack1a, Scara3, Scn4a, Selenoi, Serinc5, Sestd1, Sgsm1, Shank2, Shisa7, Shprh, Shroom3, Slc12a7, Slc26a2, Slc40a1, Slc4a4, Slc7a11,
Slit2, Smad3, Smarcc1, Smg1, Sorcs2, Sorl1, Spen, Sptbn2, Srcap, Srgap3, Srxn1, Stag2, Strc, Syde2, Syne2, Sytl2, Sytl5, Tanc1, Tanc2, Tarbp1, Tbc1d2, Tceanc, Tenm4, Thsd4, Tmem245,
Tnfaip2, Tpbg, Trappc9, Trim33, Trio, Trrap, Ttc3, Ttll7, Txnrd1, Uba6, Ubr4, Utp14b, Vps13a, Vps13b, Vps13c, Vsig1, Wdfy3, Wee1, Wfdc10, Zbed6, Zbtb38, Zfhx3, Zfp281, Zfp618, Zfp704
